Cabozantinib (S-malate)_NCI-H2030
Homo sapiens, Harmonizome dataset Tahoe Therapeutics Tahoe 100M Perturbation Atlas

Cabozantinib (S-malate) perturbation in NCI-H2030 cell line (Tahoe Therapeutics)

Set type: drug perturbation
Association: gene-drug perturbation associations by differential expression of gene following drug perturbation
Measurement: gene expression by RNA-seq

Increased expression (100):
- GRAMD1B (GRAM domain containing 1B)
- ANKRD11 (ankyrin repeat domain 11)
- EIF1 (eukaryotic translation initiation factor 1)
- TPM3 (tropomyosin 3)
- HSPA8 (heat shock protein family A (Hsp70) member 8)
- PDE4D (phosphodiesterase 4D)
- WDR43 (WD repeat domain 43)
- DSCAM (DS cell adhesion molecule)
- RPS12 (ribosomal protein S12)
- ACTG1 (actin gamma 1)
- HNRNPA1 (heterogeneous nuclear ribonucleoprotein A1)
- RPS4Y1 (ribosomal protein S4 Y-linked 1)
- MACF1 (microtubule actin crosslinking factor 1)
- TBC1D8 (TBC1 domain family member 8)
- PM20D1 (peptidase M20 domain containing 1)
- ZFAND3 (zinc finger AN1-type containing 3)
- RPL13A (ribosomal protein L13a)
- SMOC1 (SPARC related modular calcium binding 1)
- RTN4 (reticulon 4)
- SRRM2 (serine/arginine repetitive matrix 2)
- THSD4 (thrombospondin type 1 domain containing 4)
- EEF2 (eukaryotic translation elongation factor 2)
- UBR5 (ubiquitin protein ligase E3 component n-recognin 5)
- RNF145 (ring finger protein 145)
- APP (amyloid beta precursor protein)
- YBX3 (Y-box binding protein 3)
- NFAT5 (nuclear factor of activated T cells 5)
- SMAD3 (SMAD family member 3)
- RPL4 (ribosomal protein L4)
- AKAP13 (A-kinase anchoring protein 13)
- CRIM1 (cysteine rich transmembrane BMP regulator 1)
- HNRNPU (heterogeneous nuclear ribonucleoprotein U)
- FAM168A (family with sequence similarity 168 member A)
- PITPNC1 (phosphatidylinositol transfer protein cytoplasmic 1)
- RPL23 (ribosomal protein L23)
- EEF1A1 (eukaryotic translation elongation factor 1 alpha 1)
- TMSB10 (thymosin beta 10)
- FAM107B (family with sequence similarity 107 member B)
- MYH9 (myosin heavy chain 9)
- ZNF292 (zinc finger protein 292)
- KMT2E (lysine methyltransferase 2E (inactive))
- RPL37A (ribosomal protein L37a)
- CYRIB (CYFIP related Rac1 interactor B)
- UTRN (utrophin)
- NACA (nascent polypeptide associated complex subunit alpha)
- JAK1 (Janus kinase 1)
- ASH1L (ASH1 like histone lysine methyltransferase)
- MKLN1 (muskelin 1)
- SAMD4A (sterile alpha motif domain containing 4A)
- RBM33 (RNA binding motif protein 33)
- ERO1A (endoplasmic reticulum oxidoreductase 1 alpha)
- PDE8A (phosphodiesterase 8A)
- PCMTD1 (protein-L-isoaspartate (D-aspartate) O-methyltransferase domain containing 1)
- RPS3 (ribosomal protein S3)
- HDGF (heparin binding growth factor)
- CMIP (c-Maf inducing protein)
- NPM1 (nucleophosmin 1)
- DYNC1H1 (dynein cytoplasmic 1 heavy chain 1)
- FNDC3B (fibronectin type III domain containing 3B)
- PTK2 (protein tyrosine kinase 2)
- BCLAF1 (BCL2 associated transcription factor 1)
- PPP1R15A (protein phosphatase 1 regulatory subunit 15A)
- RPL11 (ribosomal protein L11)
- ZFHX3 (zinc finger homeobox 3)
- PARD3 (par-3 family cell polarity regulator)
- TNRC6B (trinucleotide repeat containing adaptor 6B)
- PRRC2C (proline rich coiled-coil 2C)
- HNRNPM (heterogeneous nuclear ribonucleoprotein M)
- ARHGEF12 (Rho guanine nucleotide exchange factor 12)
- TBL1XR1 (TBL1X/Y related 1)
- HLA-A (major histocompatibility complex, class I, A)
- SPRED2 (sprouty related EVH1 domain containing 2)
- RORA (RAR related orphan receptor A)
- RERE (arginine-glutamic acid dipeptide repeats)
- CCNL1 (cyclin L1)
- SF1 (splicing factor 1)
- SVIL (supervillin)
- RPS20 (ribosomal protein S20)
- YAP1 (Yes1 associated transcriptional regulator)
- DOCK5 (dedicator of cytokinesis 5)
- DYRK1A (dual specificity tyrosine phosphorylation regulated kinase 1A)
- USP3 (ubiquitin specific peptidase 3)
- NTN4 (netrin 4)
- MEF2D (myocyte enhancer factor 2D)
- TPD52 (tumor protein D52)
- HLA-B (major histocompatibility complex, class I, B)
- RICTOR (RPTOR independent companion of MTOR complex 2)
- RPL36 (ribosomal protein L36)
- ACACA (acetyl-CoA carboxylase alpha)
- UBASH3B (ubiquitin associated and SH3 domain containing B)
- PUM1 (pumilio RNA binding family member 1)
- PLEC (plectin)
- IGF1R (insulin like growth factor 1 receptor)
- ACSL3 (acyl-CoA synthetase long chain family member 3)
- CYP24A1 (cytochrome P450 family 24 subfamily A member 1)
- ITGB5 (integrin subunit beta 5)
- GLG1 (golgi glycoprotein 1)
- HNRNPDL (heterogeneous nuclear ribonucleoprotein D like)
- CSGALNACT1 (chondroitin sulfate N-acetylgalactosaminyltransferase 1)
- PABPN1 (poly(A) binding protein nuclear 1)

Decreased expression (100):
- HSPA5 (heat shock protein family A (Hsp70) member 5)
- ROBO2 (roundabout guidance receptor 2)
- GAPDH (glyceraldehyde-3-phosphate dehydrogenase)
- MT2A (metallothionein 2A)
- TXNRD1 (thioredoxin reductase 1)
- FTL (ferritin light chain)
- HSP90AA1 (heat shock protein 90 alpha family class A member 1)
- TFPI2 (tissue factor pathway inhibitor 2)
- CXCL8 (C-X-C motif chemokine ligand 8)
- TM4SF1 (transmembrane 4 L six family member 1)
- IER3 (immediate early response 3)
- COXFA4L3 (cytochrome c oxidase associated subunit FA4L3)
- FTH1 (ferritin heavy chain 1)
- NQO1 (NAD(P)H quinone dehydrogenase 1)
- CYP1B1 (cytochrome P450 family 1 subfamily B member 1)
- S100A10 (S100 calcium binding protein A10)
- NRG1 (neuregulin 1)
- STC1 (stanniocalcin 1)
- CALM2 (calmodulin 2)
- HSP90B1 (heat shock protein 90 beta family member 1)
- IGF2 (insulin like growth factor 2)
- PLOD2 (procollagen-lysine,2-oxoglutarate 5-dioxygenase 2)
- ECT2 (epithelial cell transforming 2)
- LDHA (lactate dehydrogenase A)
- NAV3 (neuron navigator 3)
- TOP2A (DNA topoisomerase II alpha)
- CALM1 (calmodulin 1)
- HMGA1 (high mobility group AT-hook 1)
- PTGS2 (prostaglandin-endoperoxide synthase 2)
- S100A6 (S100 calcium binding protein A6)
- VIM (vimentin)
- PHLDA1 (pleckstrin homology like domain family A member 1)
- ARL6IP1 (ARL6 interacting reticulophagy regulator 1)
- AK1 (adenylate kinase 1)
- TFPI (tissue factor pathway inhibitor)
- TUBA1B (tubulin alpha 1b)
- MCL1 (MCL1 apoptosis regulator, BCL2 family member)
- VDAC1 (voltage dependent anion channel 1)
- PPIB (peptidylprolyl isomerase B)
- PFN1 (profilin 1)
- GNAS (GNAS complex locus)
- LGALS1 (galectin 1)
- ETS1 (ETS proto-oncogene 1, transcription factor)
- ARF4 (ARF GTPase 4)
- AP3B1 (adaptor related protein complex 3 subunit beta 1)
- MORF4L2 (mortality factor 4 like 2)
- HMGB1 (high mobility group box 1)
- S100A11 (S100 calcium binding protein A11)
- NPEPPS (aminopeptidase puromycin sensitive)
- SEC31A (SEC31 homolog A, COPII component)
- FOSB (FosB proto-oncogene, AP-1 transcription factor subunit)
- ANXA1 (annexin A1)
- ANXA2 (annexin A2)
- TUBB (tubulin beta class I)
- PRDX1 (peroxiredoxin 1)
- GBE1 (1,4-alpha-glucan branching enzyme 1)
- RAB7A (RAB7A, member RAS oncogene family)
- NCEH1 (neutral cholesterol ester hydrolase 1)
- H1-0 (H1.0 linker histone)
- IFRD1 (interferon related developmental regulator 1)
- EIF2S1 (eukaryotic translation initiation factor 2 subunit alpha)
- INPP4B (inositol polyphosphate-4-phosphatase type II B)
- ATP2A2 (ATPase sarcoplasmic/endoplasmic reticulum Ca2+ transporting 2)
- UAP1 (UDP-N-acetylglucosamine pyrophosphorylase 1)
- CXCL1 (C-X-C motif chemokine ligand 1)
- ITGA2 (integrin subunit alpha 2)
- RPS24 (ribosomal protein S24)
- PTGES3 (prostaglandin E synthase 3)
- PARK7 (Parkinsonism associated deglycase)
- RPLP0 (ribosomal protein lateral stalk subunit P0)
- CCL2 (C-C motif chemokine ligand 2)
- WDR45B (WD repeat domain 45B)
- YWHAB (tyrosine 3-monooxygenase/tryptophan 5-monooxygenase activation protein beta)
- TIPARP (TCDD inducible poly(ADP-ribose) polymerase)
- ACSL4 (acyl-CoA synthetase long chain family member 4)
- POTEF (POTE ankyrin domain family member F)
- GSTP1 (glutathione S-transferase pi 1)
- RAI1 (retinoic acid induced 1)
- FOSL1 (FOS like 1, AP-1 transcription factor subunit)
- TAF1D (TATA-box binding protein associated factor, RNA polymerase I subunit D)
- THOC2 (THO complex subunit 2)
- ATAD2 (ATPase family AAA domain containing 2)
- SOD2 (superoxide dismutase 2)
- UBA6 (ubiquitin like modifier activating enzyme 6)
- TNFAIP8 (TNF alpha induced protein 8)
- NABP1 (nucleic acid binding protein 1)
- DYNC1I2 (dynein cytoplasmic 1 intermediate chain 2)
- TMEM87A (transmembrane protein 87A)
- CITED2 (Cbp/p300 interacting transactivator with ED-rich tail 2)
- CLTC (clathrin heavy chain)
- ENO1 (enolase 1)
- CCT5 (chaperonin containing TCP1 subunit 5)
- BLZF1 (basic leucine zipper nuclear factor 1)
- CD44 (CD44 molecule (IN blood group))
- ERRFI1 (ERBB receptor feedback inhibitor 1)
- TASOR2 (transcription activation suppressor family member 2)
- SERPINE2 (serpin family E member 2)
- SH3BGRL3 (SH3 domain binding glutamate rich protein like 3)
- CAPZA1 (capping actin protein of muscle Z-line subunit alpha 1)
- AHNAK (AHNAK nucleoprotein)
